LJP005 A375 24H-CGP-60474-0.37
Homo sapiens, Enrichr library LINCS L1000 Chem Pert

Set type: genes differentially expressed after treatment with a drug or compound
Resource: https://clue.io/

Up-regulated or higher (200):
ACAT2, ACKR3, ADAMTS1, ADH1B, ADIRF, ALDH5A1, ALOX5, ANGPTL2, ANXA9, APBB2, AQP1, ASPN, ASS1, ATF3, AZGP1, BHLHE40, BHLHE41, BLNK, BSG, BTG2, C3, CADM1, CALD1, CCL4, CCL5,
CCL8, CCN1, CCN2, CD1B, CD1E, CD52, CD9, CD93, CD99, CDC42BPA, CEP70, CES1, CFB, CFD, CILP, CLU, COL11A1, COL1A2, COL4A5, COL5A2, COLEC12, CPB1, CPE, CPM, CTSS,
CXCL10, EGLN3, EGR1, EGR2, EGR3, EIF5A, EPAS1, EPCAM, EPHX1, ERBB4, ESR1, EXPH5, F11R, F13A1, F3, FABP4, FBLN1, FCER1G, FGFR3, FILIP1L, FOLR1, FOS, FOSB, FRY, FST,
G0S2, GADD45B, GAGE3, GATAD1, GATM, GLUL, GNA15, GP2, GSTM3, HBB, HDAC9, HES1, HLA-DQA1, HLA-DQB1, ID2, IDO1, IFITM1, IGFBP2, IGFBP5, IGFBP7, IGL, IL10RA, IL1R1, IL7R, IQGAP1,
IRF6, ISG15, ISYNA1, ITFG1, ITM2A, KCNJ2, KCNMA1, LAMP3, LEF1, LMO3, LPXN, LRRC17, LTB, LTBP1, LYN, LYZ, MAOA, MAOB, MDFIC, MDK, MEIS2, MME, MMP9, MS4A1, MSLN,
MT1E, MT1F, MX1, MYC, MYO6, NCF2, NDRG1, NMU, NR4A1, NR4A2, NTS, OLFM1, PCOLCE2, PDE4A, PDGFRL, PLAU, PLIN1, PLPPR4, PLVAP, PPL, PRKAR2B, PRSS16, PTGS1, RAC2, RARRES2,
RASGRP1, RBP1, RBP4, RGCC, RGS10, RGS16, RGS5, ROBO1, S100A8, SCGB1D2, SCGB2A1, SCNN1A, SDC2, SELENBP1, SERPINA1, SERPINF1, SFRP1, SFRP4, SH3BGRL, SLC35A3, SLCO3A1, SMYD3, SOX17, SPINT1, SSPN,
STC1, STS, SULF1, SUSD4, SYK, TFPI2, THY1, TMC6, TMEM158, TMPRSS3, TMT1A, TPGS2, TRBC1, TTC39A, TUSC3, TYROBP, UCHL1, UCP2, VEGFA, VTCN1, VWF, WFDC2, XIST, ZFP36, ZNF423

Down-regulated or lower (75):
- WAC (WW domain containing adaptor with coiled-coil)
- EIF4E (eukaryotic translation initiation factor 4E)
- NRIP1 (nuclear receptor interacting protein 1)
- CDC25B (cell division cycle 25B)
- ATP1B1 (ATPase Na+/K+ transporting subunit beta 1)
- TM4SF1 (transmembrane 4 L six family member 1)
- TBP (TATA-box binding protein)
- DHX15 (DEAH-box helicase 15)
- FAM30A (family with sequence similarity 30 member A)
- XBP1 (X-box binding protein 1)
- PUF60 (poly(U) binding splicing factor 60)
- TXLNA (taxilin alpha)
- ADGRG6 (adhesion G protein-coupled receptor G6)
- GDI2 (GDP dissociation inhibitor 2)
- NOP56 (NOP56 ribonucleoprotein)
- SUV39H1 (SUV39H1 histone lysine methyltransferase)
- LASP1 (LIM and SH3 protein 1)
- KRT10 (keratin 10)
- PTPN12 (protein tyrosine phosphatase non-receptor type 12)
- CLTA (clathrin light chain A)
- TUBB3 (tubulin beta 3 class III)
- IDI1 (isopentenyl-diphosphate delta isomerase 1)
- FBL (fibrillarin rRNA 2'-O-methyltransferase)
- YME1L1 (YME1 like 1 ATPase)
- CDH2 (cadherin 2)
- JPT1 (Jupiter microtubule associated homolog 1)
- RNPS1 (RNA binding protein with serine rich domain 1)
- PCNA (proliferating cell nuclear antigen)
- CSE1L (chromosome segregation 1 like)
- SCAND1 (SCAN domain containing 1)
- HSPA8 (heat shock protein family A (Hsp70) member 8)
- MAPKAPK2 (MAPK activated protein kinase 2)
- AMD1 (adenosylmethionine decarboxylase 1)
- RAE1 (ribonucleic acid export 1)
- RASA1 (RAS p21 protein activator 1)
- GRWD1 (glutamate rich WD repeat containing 1)
- CCNA2 (cyclin A2)
- TNFRSF10B (TNF receptor superfamily member 10b)
- NET1 (neuroepithelial cell transforming 1)
- RAB14 (RAB14, member RAS oncogene family)
- TCN1 (transcobalamin 1)
- NUP62 (nucleoporin 62)
- CDC20 (cell division cycle 20)
- MARCKS (myristoylated alanine rich protein kinase C substrate)
- NFIB (nuclear factor I B)
- UBE2S (ubiquitin conjugating enzyme E2 S)
- IGFBP4 (insulin like growth factor binding protein 4)
- CASP7 (caspase 7)
- ATMIN (ATM interactor)
- RPS11 (ribosomal protein S11)
- TIMM9 (translocase of inner mitochondrial membrane 9)
- TUBB4B (tubulin beta 4B class IVb)
- BTBD3 (BTB domain containing 3)
- AURKA (aurora kinase A)
- TNFRSF1A (TNF receptor superfamily member 1A)
- SNRPB2 (small nuclear ribonucleoprotein polypeptide B2)
- TMX4 (thioredoxin related transmembrane protein 4)
- HOXA5 (homeobox A5)
- SNRPB (small nuclear ribonucleoprotein polypeptides B and B1)
- MARCKSL1 (MARCKS like 1)
- UBE2C (ubiquitin conjugating enzyme E2 C)
- PIP4K2B (phosphatidylinositol-5-phosphate 4-kinase type 2 beta)
- H2AX (H2A.X variant histone)
- DNAJA1 (DnaJ heat shock protein family (Hsp40) member A1)
- DNAJB1 (DnaJ heat shock protein family (Hsp40) member B1)
- RBM14 (RNA binding motif protein 14)
- TARP (TCR gamma alternate reading frame protein)
- UAP1 (UDP-N-acetylglucosamine pyrophosphorylase 1)
- JMJD6 (jumonji domain containing 6, arginine demethylase and lysine hydroxylase)
- S100P (S100 calcium binding protein P)
- CHPT1 (choline phosphotransferase 1)
- DKK1 (dickkopf Wnt signaling pathway inhibitor 1)
- CDC25A (cell division cycle 25A)
- NUP98 (nucleoporin 98 and 96 precursor)
- MAPK6 (mitogen-activated protein kinase 6)
